Vemurafenib_NCI-H2122
Homo sapiens, Harmonizome dataset Tahoe Therapeutics Tahoe 100M Perturbation Atlas

Vemurafenib perturbation in NCI-H2122 cell line (Tahoe Therapeutics)

Set type: drug perturbation
Association: gene-drug perturbation associations by differential expression of gene following drug perturbation
Measurement: gene expression by RNA-seq

Increased expression (100):
IGF2, KYNU, MMAB, FN1, SLC38A1, AKAP12, COL6A3, TRIO, BACE2, PPP1R15A, PDE4D, VIM, GLIS3, LMO7, EXT1, LIMCH1, HSP90AB1, ARIH1, SPTBN1, EGFR, TPT1, CD44, PLCB1, RUNX1, GPHN,
ASPH, RPS6, ZSWIM6, RABGEF1, RPLP1, LRBA, INHBA, NTN4, CRIM1, PTK2, BIRC6, LRRFIP1, ELL2, SLC7A2, SRRM2, SCD, ACTG1, MYO6, FTH1, HMGA2, ITGB1, EEF2, VPS13B, RND3, RPL35A,
SRGAP1, CSNK1A1, TJP1, FUS, RPS8, DSPP, BCAS3, CDH13, RPLP2, N4BP2L2, PMAIP1, UBC, SLC7A11, TANC2, SEMA3C, JAK1, GCC2, IQGAP1, RB1CC1, ATXN1, CTNNA1, CHD1, SPARC, RPL23, IGFBP3,
TTC3, WNK1, CAMSAP2, BRIP1, FRMD5, NKD1, FNIP1, RNF145, HERC4, SOS1, RAB7A, RPS20, DNAJC5, EGLN3, TAS2R14, RAI14, RAD51B, KRT17, PARP14, SGIP1, NAP1L1, GCLC, SON, SMOC1, DST

Decreased expression (100):
- GRB10 (growth factor receptor bound protein 10)
- HSP90B1 (heat shock protein 90 beta family member 1)
- LAMB3 (laminin subunit beta 3)
- MAGI2 (membrane associated guanylate kinase, WW and PDZ domain containing 2)
- NDRG1 (N-myc downstream regulated 1)
- ITGA2 (integrin subunit alpha 2)
- NPEPPS (aminopeptidase puromycin sensitive)
- ERO1A (endoplasmic reticulum oxidoreductase 1 alpha)
- RSAD2 (radical S-adenosyl methionine domain containing 2)
- WARS1 (tryptophanyl-tRNA synthetase 1)
- ZC3HAV1 (zinc finger CCCH-type containing, antiviral 1)
- UBA6 (ubiquitin like modifier activating enzyme 6)
- TMTC2 (transmembrane O-mannosyltransferase targeting cadherins 2)
- AUTS2 (activator of transcription and developmental regulator AUTS2)
- NEBL (nebulette)
- RUFY1 (RUN and FYVE domain containing 1)
- AHNAK (AHNAK nucleoprotein)
- ITCH (itchy E3 ubiquitin protein ligase)
- CNOT2 (CCR4-NOT transcription complex subunit 2)
- PERP (p53 apoptosis effector related to PMP22)
- ZMYM2 (zinc finger MYM-type containing 2)
- CSDE1 (cold shock domain containing E1)
- PTPN12 (protein tyrosine phosphatase non-receptor type 12)
- RBPJ (recombination signal binding protein for immunoglobulin kappa J region)
- B4GALT5 (beta-1,4-galactosyltransferase 5)
- SUCO (SUN domain containing ossification factor)
- MDM2 (MDM2 proto-oncogene)
- PPARD (peroxisome proliferator activated receptor delta)
- SAMD9 (sterile alpha motif domain containing 9)
- PDIA4 (protein disulfide isomerase family A member 4)
- INPP4B (inositol polyphosphate-4-phosphatase type II B)
- LNPEP (leucyl and cystinyl aminopeptidase)
- KIAA1217 (KIAA1217)
- LMAN1 (lectin, mannose binding 1)
- ZEB1 (zinc finger E-box binding homeobox 1)
- PDE10A (phosphodiesterase 10A)
- HELZ (helicase with zinc finger)
- PARD3 (par-3 family cell polarity regulator)
- PHF21A (PHD finger protein 21A)
- FMNL2 (formin like 2)
- UHRF2 (ubiquitin like with PHD and ring finger domains 2)
- ELF2 (E74 like ETS transcription factor 2)
- WDR45B (WD repeat domain 45B)
- NBEA (neurobeachin)
- MAPK6 (mitogen-activated protein kinase 6)
- CDCP1 (CUB domain containing protein 1)
- TMEM41B (transmembrane protein 41B)
- CYTH1 (cytohesin 1)
- SREK1 (splicing regulatory glutamic acid and lysine rich protein 1)
- PIP4K2A (phosphatidylinositol-5-phosphate 4-kinase type 2 alpha)
- TNFRSF10B (TNF receptor superfamily member 10b)
- DENND1A (DENN domain containing 1A)
- PRELID2 (PRELI domain containing 2)
- MORF4L1 (mortality factor 4 like 1)
- KIAA1671 (KIAA1671)
- NGLY1 (N-glycanase 1)
- CDC42 (cell division cycle 42)
- EHF (ETS homologous factor)
- KANSL1 (KAT8 regulatory NSL complex subunit 1)
- ZNFX1 (zinc finger NFX1-type containing 1)
- GPRC5A (G protein-coupled receptor class C group 5 member A)
- CCL5 (C-C motif chemokine ligand 5)
- RASAL2 (RAS protein activator like 2)
- SDCBP2 (syndecan binding protein 2)
- PKP4 (plakophilin 4)
- OGA (O-GlcNAcase)
- ERRFI1 (ERBB receptor feedback inhibitor 1)
- RIGI (RNA sensor RIG-I)
- GOLPH3L (golgi phosphoprotein 3 like)
- FBXL20 (F-box and leucine rich repeat protein 20)
- MGAT5 (alpha-1,6-mannosylglycoprotein 6-beta-N-acetylglucosaminyltransferase)
- NCOA6 (nuclear receptor coactivator 6)
- RIMS2 (regulating synaptic membrane exocytosis 2)
- PDE4B (phosphodiesterase 4B)
- TMED2 (transmembrane p24 trafficking protein 2)
- SEC24D (SEC24 homolog D, COPII component)
- RNGTT (RNA guanylyltransferase and 5'-phosphatase)
- DDX17 (DEAD-box helicase 17)
- ARF4 (ARF GTPase 4)
- ASAP1 (ArfGAP with SH3 domain, ankyrin repeat and PH domain 1)
- CFDP1 (chromatin remodeling protein CFDP1)
- MTSS1 (MTSS I-BAR domain containing 1)
- HEBP2 (heme binding protein 2)
- XRN1 (5'-3' exoribonuclease 1)
- GNPDA1 (glucosamine-6-phosphate deaminase 1)
- RB1 (RB transcriptional corepressor 1)
- MALT1 (MALT1 paracaspase)
- SMG1 (SMG1 nonsense mediated mRNA decay associated PI3K related kinase)
- SCEL (sciellin)
- FBXO34 (F-box protein 34)
- NBEAL1 (neurobeachin like 1)
- WSB1 (WD repeat and SOCS box containing 1)
- SLC2A13 (solute carrier family 2 member 13)
- STAG2 (STAG2 cohesin complex component)
- APBB2 (amyloid beta precursor protein binding family B member 2)
- SETD5 (SET domain containing 5)
- INSIG2 (insulin induced gene 2)
- TOMM20 (translocase of outer mitochondrial membrane 20)
- PRKRIP1 (PRKR interacting protein 1)
- LOC112694756 (uncharaterized LOC112694756)
